Organism: Homo sapiens
Source: BioGRID ORCS
Library: GECKO v2 (CRISPRn, knockout, Cas9)
Format: Pool, negative selection
Genes scored: 17627
Analysis: CERES
Hit criterion: Score.2 (FDR) < 0.05
Study: Aguirre AJ (2016), PMID 27260156

Hits (1542):
AFM, BUD31, ZFP82, MYC, POLR2D, GBGT1, NOP16, ISY1, CCNA2, ATP6V0C, CTDP1, KPNB1, SF3B1, RPL32, POLR3A, RPS19, LONP1, SFPQ, PTPMT1, EIF6, TNFRSF13C, FBL, UBE2I, PRPF19, IMP4,
RPLP0, BRF1, CCT4, CLEC18C, LIN37, GAPDH, CTAGE8, RPL13A, GEMIN5, AFG2A, RPL34, NLE1, RPL23, SPATA31A7, RPL24, PMPCA, PRPF38B, DHX15, RPL3, SMU1, EIF3I, DTYMK, DNM2, RPS11, IL1B,
SNRPD1, CIAO2B, DBR1, RPL9, TP53RK, POLR1H, RAD9A, WDR82, ALDOA, MAD2L1, RPL37A, CDC23, SF1, NUTF2, CDC16, PCNA, LSM11, TRAPPC1, NELFB, METTL1, EIF3D, HSPA8, RPL38, EIF2B2, SPC24,
DARS1, CRCP, NOP56, NOP2, RFC5, GTF3C1, POLR3H, UBL5, GNB1L, ARMC7, GTPBP4, GOLGA8N, PPP4C, PSMB4, POLR2E, LSM7, HINFP, RACK1, POLR2C, GPX4, PGAM1, HEATR1, CCT8, WDR74, DHDDS,
LSM2, TCP1, RPL11, ATP6V1B2, RRP9, PRPF8, CDC45, ABT1, MED30, RAN, ISG20L2, RPS20, DDX41, SF3B4, ORC6, DHX8, PLK1, RPL6, PSMB5, NUP93, RPF2, SART3, EXOSC10, RMP24, TRMT5,
IARS1, RPL18, DDX49, VPS28, VPS25, TAF8, RPL8, AK6, WDR70, HARS1, RNPS1, PSMB7, SNRPC, RPL30, PSMA6, RPL12, ALG2, PA2G4, ASH2L, SNRPA1, MED8, EIF2B5, TBC1D3F, SNRPF, NOL6,
BIRC5, NOP58, IPO13, HNRNPU, AGAP6, PSMD7, TRAPPC8, WDR59, SNRNP25, MRPS21, UPF1, YARS1, NFS1, PHAX, NDOR1, CPSF2, SCD, POLE2, PSMB3, RBM39, USP14, ERH, PES1, TPX2, SRSF2,
RBBP6, RPP38, E4F1, NAA30, SNRNP27, RPS15A, RMP64, ANAPC4, FURIN, RPL37, AGAP5, GTF3C4, DUT, RBM25, NUP85, PHB2, DROSHA, RPA1, WDR12, RPP14, TSEN54, DHX9, GRPEL1, VCP, HUS1,
PSMC4, SNW1, MARS2, POLR3K, ZNF84, RPS5, CENPW, RPS18, HAUS1, RUVBL2, MRPL18, INTS8, PELO, SRSF1, ECD, RPS13, ORC1, RPA3, CSTF1, CDC20, PWP2, NPAT, PTPN23, RPS28, POLD3,
GMPPB, CHEK1, NRF1, PSMD12, GFER, SOD2, ENO1, ST20-MTHFS, MRPL53, CIAO1, NSMCE3, WDR43, PSMD8, PDRG1, RUVBL1, POLR2L, LARS2, IARS2, WDR3, CHMP2A, INTS13, UBE2M, CDIN1, TICRR, COPA,
POLR3E, AASDHPPT, SEC61A1, PABPN1, DDX21, TRMT112, PDCD2, PSMB2, POLR1E, VMA12, RPL13, RPS10, EIF4E, TUBG1, UBE2N, GINS3, POLR1C, WDR1, PSMB1, RSL24D1, SF3B5, ATP6V0D1, CCT2, RNMT, MED11,
RBM14, NOP10, COPE, DNLZ, EXOSC8, HNRNPC, RPS27, NUS1, PSMD1, HAUS3, TUBGCP4, UFD1, UTP20, CARS2, RPS23, PSMD14, DAD1, NIPBL, TAF1B, THAP11, DDX56, PABPC1, EIF2S1, PRIM1, DHX33,
SMC6, STT3A, NOM1, RPL23A, WDR33, PFDN6, TUBE1, TBL3, ARFRP1, HSPA5, DDX27, RCC1, PSMA5, FNTB, METTL14, NAA25, TSR1, SUPT6H, MED21, LSM8, SNU13, SMC2, SKP1, NPLOC4, U2AF2,
MFAP1, MRPL39, SBNO1, XAB2, SRSF3, POLR2K, RFC4, PCID2, SHQ1, TMA16, BARD1, CSTF3, RBX1, FARSA, RANGAP1, SS18L2, CDIPT, RAE1, NFYC, NIP7, PSMA7, YBX1, ELOA3BP, ANAPC2, NCAPG,
RPS24, TONSL, MRPL21, GTF2A2, SRSF11, PCDHGA4, GOSR2, EIF4A3, THAP1, POP7, PPP1CB, HYOU1, RPL31, RFC3, NVL, MCM3AP, TPI1, CPSF3, BRAT1, TTF1, PSMC3, ATP5PB, HAUS4, PSTK, RPL27A,
FARSB, NMD3, SSU72, KIRREL2, EXOSC2, RPL36, TUT1, ACTL6A, U2AF1, PPP1R10, RPS29, RSL1D1, EIF5, NAE1, EIF2B4, SARS1, CDC5L, NIFK, MCM7, OSGEP, ZNF830, POLR1B, KAT8, RPL27, CDC7,
LSM4, MRPL40, SRSF7, RBBP4, TOMM22, PRMT1, UQCRC1, DDX59, SYMPK, RPL7, RRP36, SLC7A6OS, MIOS, ISCA2, PPIL1, RAD21, AURKA, KIF23, SRP9, FEN1, COA7, MSTO1, MRPS24, ELP6, SRSF10,
PPAN, RPS16, RABGGTB, KNL1, POP5, BUB3, H3-3B, H2AZ1, IMP3, ZNF665, POLRMT, PMPCB, DDX20, AP2S1, TUBB, SMARCA5, DIMT1, GNL3, HMGCS1, HYPK, GUK1, COASY, TRIR, COPB2, PCF11,
CENPM, EFL1, SKA1, SYS1, DET1, CDK9, PFDN2, PEDS1, CUL2, POLR2I, PFDN5, WARS2, RAD51, CHMP6, MDM2, PIGW, NOP14, ARPC4, SPDL1, THOC3, NUDT21, MRPL57, CKAP5, SRP54, SNRPG,
ANAPC5, YARS2, RARS2, FXN, SRRM2, UBA2, RPL15, SOHLH2, UTP3, PAK1IP1, MED26, SEM1, ACTR6, EXOC7, ECT2, ATP5ME, SNAPC2, HSCB, POTEG, ACSL3, ACTR3, GPN3, COPS4, SENP6, RPL18A,
COPS3, BCAS2, SNRPD3, USPL1, GINS1, NCBP1, PFN1, GAR1, GLE1, RRM2, POLD2, CAPZB, DCPS, SNRNP35, NAA50, CHAF1B, SON, CDK2, XRCC6, KANSL2, CTU1, MIS12, FDX2, MCM5, EXOSC5,
TBCC, PHB1, CTNNBL1, MAX, RBM18, CFAP20, RPS26, TOP2A, HNRNPH1, YKT6, ERCC3, NDUFB10, PRPF6, RTF1, DMAP1, IRS2, DHX36, RIOK1, POLR1F, TUBA1B, SNUPN, CMPK1, EWSR1, TSEN2, RTCB,
PTMA, DHX38, RPL4, EP400, NDUFA13, DHPS, CNPY2, NDUFS5, GNL2, CDC27, CDAN1, NCAPG2, MRPS6, EMC6, SNRPD2, PNKP, NOB1, EIF3A, PKMYT1, UTP25, TBP, PSMD2, BANF1, DDX10, EEF1B2,
SMNDC1, KTI12, MED17, XRN1, RPL29, PSMA3, EXOSC6, RIF1, COG3, EIF1, RNF19A, PRPF38A, LTO1, TRAPPC3, SMC5, RPL19, ATP13A1, UBA52, MRPL23, ATP5F1B, SMC4, GPS1, SNIP1, YY1, MRPL17,
UQCRQ, ATP2A2, MED9, UTP18, COQ2, SOD1, PPP2CA, GFM1, DNAJA3, RPS12, CEBPZ, PHF12, KRTAP9-2, NSMCE1, GET3, COG1, NAA20, RRP15, PRPF40A, SRSF6, MLX, PTPN11, SUDS3, CWC25, WASF2,
HTRA2, NUP153, COPS6, H4C15, CENPL, NOL8, EIF3B, TINF2, BRD4, PSMD4, WDR83, RRM1, COMMD3, INTS15, MYBL2, DDI2, NUCLEOLIN, MEPCE, HSPA9, PRELID3B, MRPL36, RPS21, RPL26, WDR46, PPWD1,
HID1, ATP5F1A, TIMM29, PCBP2, AIRIM, PRPF4, GARS1, PSMC2, MRPL47, KARS1, PSMG4, MRPL10, WDR18, ACTR2, DNAJB12, ATP6V1H, CENATAC, KRR1, BCL2, NUP62, NHLRC2, MED20, SMC3, CEP97, DDX24,
SUPV3L1, TRIM28, EXOC8, GGPS1, PRPF39, NDC1, KIF11, TOMM20, UBA5, HSPE1-MOB4, WDR4, RRAGA, SEH1L, PPP1R12A, PUF60, INTS2, ELOF1, BDP1, ARPC3, SRRT, ARIH1, NSF, MCM6, TNPO3, HJURP,
VPS33A, NPIPA5, TAF3, NUP54, UTP4, TIMM10, RPS8, MRPS23, CDK12, CHORDC1, MRPL44, HECTD1, DPAGT1, ZBTB17, TUBGCP3, TXNL4A, UROD, DBF4, PSMD3, IDH3A, GTF2B, MCM2, P2RX7, TANGO6, NUMA1,
MRPL34, RPLP2, RPL7A, RPF1, TAMM41, QARS1, TEFM, SSRP1, MTG2, RPS3, USP5, POLR3B, PGS1, TFAM, PNO1, RPA2, TEDC2, EEF2, CDCA8, CSNK2B, SRP19, WDR75, CCND1, EIF4G1, DHFR,
SPOUT1, TRAIP, NUF2, TADA3, EEFSEC, GTF3C3, VMA22, MTOR, ELP1, MAK16, LTV1, MARCHF5, CDT1, EIF5B, NRDE2, DIRAS3, NUBP1, CDC123, STIP1, HNRNPK, ACTG1, PSMD6, VPS4A, COA5, USP39,
WRAP53, CMTR1, POLR2H, TRIAP1, FTL, ADPRS, SACM1L, SF3A3, COG4, SNRNP40, EBNA1BP2, REX1BD, NDUFS8, CCT5, SMARCB1, GPN2, NUP35, MRPL41, POLD1, DDX42, PPIL2, WDR73, MTG1, ARL2, CDK1,
NOC4L, ATL2, SDAD1, MCM4, RPAIN, INTS9, AHCY, MRPS16, PRPF31, TAF5, WDR77, STX18, METTL16, ABCE1, FDXR, WDR55, WDR7, NEDD8, ACTL10, PCBP1, TEDC1, ELAVL1, PLA2G1B, INCENP, NUP107,
RRP1, LARS1, MARCHF9, MASTL, NXF1, SPCS3, RBM17, RPS9, SPC25, SNRPB, RPL35, YJU2B, CEP152, RNGTT, RANBP1, VPS72, DYNC1H1, TSEN34, CIAO3, RPL35A, MED19, URB1, ELP5, ATP5MF-PTCD1, GEMIN6,
CFAP298, COQ4, RPS7, HSP90B1, EIF4A1, EIF4G2, RPN2, NDC80, RPUSD4, FUS, KIN, SFSWAP, DONSON, N4BP2, CACTIN, CERS1, PROCA1, CARD14, TMED2, DDX19A, ELOB, NSMCE2, MRPS30, REV3L, COX6C,
DNTTIP2, MRPS31, NHP2, TIMM23, TUBB4B, GTF2H3, HNRNPM, GPR61, ERBB4, PPP1R15B, SNAP23, AGO1, SUPT16H, NELFCD, SCO2, DIDO1, CTCF, VARS1, DIS3, GRB2, AURKB, SNRNP200, MED31, MED7, TRIM74,
NUP155, COX5A, ANKRD52, COPB1, H2AC12, DDX46, DAP3, MTRNR2L1, MED29, TSR3, HOXC9, FTSJ3, RPL5, YEATS2, RNF144B, MARCHF6, OXCT2, SIN3A, MAD2L2, DPH6, KDM8, SRCAP, SNRNP70, POLR2B, PIGS,
VPS13D, NCAPH, ICE1, RPP21, EIF3M, HOXB13, ARCN1, MRPS34, EPX, XPO5, WDHD1, SEMA6B, LRR1, PPM1G, ARID5B, EIF2B1, DLD, SF3A2, CHERP, RNF216, UTP15, CSNK1A1, ZMAT5, IPO5, BUB1B,
VARS2, RBM14-RBM4, ANAPC10, NUDT16L1, EIF3K, TMA7, STRIP1, COX4I1, INTS6, CWF19L2, SCYL1, GRWD1, SRFBP1, EXOSC7, RPTOR, ELP3, ZNF574, SUPT4H1, GTF3C6, COPS2, TRIM6-TRIM34, COA3, RPAP2, PPRC1, WASHC2C,
TEX10, POLR2J3, VMP1, SKA3, GINS4, GPATCH4, MED10, GTF3C5, CCNH, SLC16A1, ZSWIM8, POTEF, CENPN, LSM3, NUP160, NAA38, NMT1, ATP5PO, DYNC1I2, CALHM2, LRRC2, CHMP7, KBTBD2, IGF1R, IL1R2,
TAMALIN, TAF10, FNBP4, PCYT1A, RPS14, GGTLC2, APRT, EXOSC1, MRPL42, RPN1, RCOR2, PSMA4, LGALS9B, NDUFAF5, DDB1, SETD1A, CDK4, ENKUR, CENPE, FASN, INHBE, E2F3, RPL14, OR4F16, KRAS,
HSPE1, RAD18, PCDHA1, RND2, MRPS25, NDUFB9, HDAC3, RBM42, GET4, HMGB1, TRA2B, NAPG, POLR2J, MDN1, DDX6, ELL, DCTN3, PLEKHG2, FOXD4L4, PTPA, CLCNKA, ADAMTSL4, NR1H3, TAF13, BMS1,
CEP192, ARPC2, SP2, VRK1, RNF4, PPIH, SREK1, MDC1, ROMO1, USP7, ALG1, CWC22, OSBP, GABPA, ZNG1E, CCT3, PPP2R1A, PYROXD1, LIN54, MTO1, SLC25A26, MED1, EMC1, ANAPC15, PSMC5,
GEMIN4, TRAPPC11, SYBU, WNT2B, PSMA2, EIF2S2, SLC25A28, CABIN1, MRPS18C, RTKN2, THAP12, SLC25A3, MRPS28, SMG6, THOC7, STRAP, TRMT61A, HEMK2, HAUS8, ASF1B, TCOF1, PSMG1, EIF3L, KANSL1, NARS2,
RTEL1, SUMO2, ETF1, STX5, TMEM258, LPO, MED4, DNAJB13, SARS2, PRPF3, PUM1, RAD50, DLX3, CCDC59, TSLIG2, NDUFAF1, TSG101, UBA3, AARS1, DYNLRB1, RBM8A, PPP1R8, ANAPC11, INO80E, PRC1,
TRIM37, SH2B1, RAB1B, SDF2, NDUFAF3, NUP133, ATP5F1D, UFM1, RPLP1, CFAP144, STXBP3, SGF29, CCDC169, NPY4R, CASR, TLCD3A, LAMTOR5, TMEM53, GADD45GIP1, CCDC47, CCSER1, MIS18A, ELP2, FKBPL, CNOT2,
SCAP, MRPL38, NAPA, ZCCHC9, MYO1E, TTI2, SP1, NUP88, PAXIP1, RPL36AL, TELO2, NDUFV1, BANP, MRPS18A, WDR24, DDX47, COX17, UNC119, BRI3, H2AC13, PIK3R2, SAP130, MMP24, CTU2, GATAD2A,
GNAT1, GRAP, ESPL1, ARMH3, SLC39A10, HS6ST1, POLR2A, CDK11A, NUDT17, PDCD11, KAT7, RAB10, ZNF705G, HAPSTR1, SRPRA, YEATS4, ZNHIT2, EIF5A, LIG4, RPS15, CNTN1, ACO2, SMN2, TWNK, XRCC2,
PCK2, EGR4, POLR2F, C19orf53, NAA15, MNT, SASS6, JMJD6, RPS25, TP53I13, PAM16, CSE1L, TRNAU1AP, TLCD1, DPP3, CEP85, SLC25A19, BCLAF1, KCNA10, RBM22, MTRNR2L3, GTF2H2C, SF3B2, DCTN4, MYLIP,
YPEL5, CUEDC1, UBTF, LETM1, NPM1, PAPOLA, POLE, COPG1, MRPS12, CPSF6, PPP4R3A, HOXD10, ARHGDIA, TOP1MT, PPP4R2, TBCD, MYBBP1A, CYP4B1, SF3B3, NUTM2A, SCARF2, SEC61G, MRGBP, CITED2, GSPT1,
CRNKL1, POLE4, VEZT, CINP, CCDC62, LCN12, HOXB6, NDUFAB1, H1-10, BCAS3, AHCYL1, MAPK1, TICAM2, FDPS, MPV17L2, DCTN5, DNAAF10, PUSL1, UBE2K, BRCA1, RNF139, ZZZ3, SRRM1, FAU, PPP1R7,
TIMMDC1, FASTKD5, XRCC5, SAP18, EIF3F, NOP9, EXOSC3, LITAF, VPS54, YJU2, ATR, GJB3, NAF1, PCSK9, ANKRD39, MRPS11, HECTD3, SEPSECS, ATF4, MRPL54, RBM12, DYNLL1, INTS5, TAF1C, PCDHA8,
RRS1, ERLIN1, DTL, ANKRD42, PDCL3, SDHC, RPL7L1, TPT1, RASA3, MRPL4, MRPS14, SEZ6L, PCGF1, PTRH2, DCAF13, URGCP, VSTM2L, EIF2B3, LSM10, MAU2, PGLYRP1, C17orf58, EXOSC4, LIG1, ADAT3,
SPATS2, MRPL28, THG1L, MTIF2, SPG21, DDX19B, CARD11, TRIP13, EPRS1, GMFG, SAP30BP, OGFR, H3C14, WEE1, RABGGTA, VDAC2, DCTN2, CPSF4, VCL, MRPL46, ZNF721, FZD8, PITRM1, PSMC6, GTF3A,
REST, IDI1, ERGIC3, TENT5C, SEC62, STPG3, INTS3, DDX55, B4GALT2, TTF2, SNF8, HCN4, SPRR2B, METTL5, BET1, NEDD1, GADD45G, CPSF1, CTDSP1, CHAF1A, TSFM, EPS8L2, RBM5, NUBPL, RBP3,
ERBB3, HOXA11, KRT17, DENR, AFG2B, MRPL12, SIRT4, ZPR1, CARS1, H2AC20, DDX52, TBX21, MRPL22, PRSS21, GPR176, SMG7, LINS1, SARNP, MATCAP1, SIVA1, DDX39B, CHIC2, CEP57, IDH1, SSB,
TEKT2, DHX35, RNF151, AKAP8L, RBBP5, PDCD2L, BRF2, CCNL2, DOLK, NUFIP1, NGDN, EEF1G, RRP7A, STX4, PLGLB1, MAT2A, COG2, CRKL, F2, SEC61B, ADO, LARP4, LYZL6, STIL, MRPL45,
HNRNPL, AAMP, KIF17, HOXC8, IGFBPL1, SLC16A11, MRPL43, ATP5F1E, MAZ, TADA2A, AMIGO1, NGLY1, ZNF839, SP3, FICD, SLC39A7, AK4, RAB11FIP4, VPS51, CYFIP1, CCDC184, DARS2, OLA1, DNAJB6, CDH1,
LINC03124, PSMA1, PLPP1, FGFR1OP2, HNRNPF, MARCHF3, ELMO2, CYBRD1, VCPKMT, ACTB, CCT6A, PNPT1, TMEM106A, ZMYND10, NUBP2, NXNL1, NFRKB, ACTRT3, OGA, SH3BP2, H2AC7, RAB43, NDUFA5, MAPK15, COPS8,
GAB1, FAM174C, C11orf58, UBE2J2, CUL1, POLR3C, SMPD3, AP2M1, DOCK7, PTPRCAP, BAP1, KL, HIGD1B, KCNA2, BLTP2, TNR, CXCL17, ZNF628, PIGM, NDUFB8, KCTD13, C17orf75, PARPBP, PTPRM, SLC2A13,
SMARCC2, METAP2, ZBTB39, MTRR, UNC50, SDF2L1, FBP2, JMJD8, PSPC1, NDUFAF7, UNC45A, MRPS18B, NBPF11, ATPAF2, NELFA, PARS2, FAM117A, LRP5, TRAPPC12, GTF2E2, RPL28, BLM, CHST10, SMARCD1, BORA,
COX10, HOXD13, OGDH, PIGB, COG8, REXO1, FAF1, ACACA, BTD, EPM2AIP1, FUCA1, TOE1, TLCD3B, MED6, TCEA2, TAF12, TBCA

Screen: Cell-essential genes in TC-71
The 33 cell line GeCKOv2 dataset from PMID:27260156 was re-analysed using the CERES method in PMID:29083409 and this CERES dataset was loaded into ORCS. To identify gene hits at an FDR < 0.05, ORCS estimated FDRs for the CERES GeCKOv2 dataset using customized gold-standard positive and negative sets of genes. The custom positive set included genes essential in at least 90% of cell lines in both the CERES Avana dataset (PMID:29083409) and the 10 cell lines included in Bertomeu et al. (PMID:29038160). The custom negative set included genes essential in zero cell lines from one of the two datasets and in <=10% of the other dataset. Genes scoring among the top 1,500 in >10% and at least two cell lines in either of the following three studies were further filtered from the negative set: PMID:27260156, PMID:27760321, PMID:28162770.
Cells: TC-71 (Ewing's Sarcoma Cell Line)
Setup: Timecourse, 21 Days
Phenotype: cell proliferation
